Gene set: CPC006 AGS 6H-4-demethoxydaunorubicin hydrochloride (65)-0.08
Species: Homo sapiens
Database: Enrichr library LINCS L1000 Chem Pert
Set type: genes differentially expressed after treatment with a drug or compound
Resource: https://clue.io/

Up-regulated or higher (82):
GAA AP1M2 WSB1 ITGB3BP CDO1 CHRM2 ACTB NABP2 WASHC3 CDC14B CAPZA2 PRKCH BTBD3 RAB15 PAX8 CYP51A1 CLDN15 SLC35F2 ATP6V1D DYNLL1 GAS1 ANKRD49 HLA-DQA1 ASPN COPS8
ARHGEF6 CAMKK2 AOX1 CREB3L1 APOE GATA3 DDB2 HLF DGCR6L PTMA ARIH1 CD1C HLTF C1orf35 FAM182B SYK NR1H2 ERG CASC3 C6orf62 DNAI2 ATG9A ASPH DMWD ICA1
ASMT HRC P2RY2 RBCK1 ITGA6 IGSF3 CPN2 ACKR4 APMAP ZNF768 CACNA1I ALOX5AP IL6ST BMP10 XRCC4 DMPK SLC14A2 TCERG1 CEP164 HTRA1 EPOR DICER1 MLN CHERP RAB27A
GRM4 ARHGAP35 INF2 TBC1D31 ARPC2 DDB1 LRCH1

Down-regulated or lower (82):
GNA15, CYLD, TBP, VIPAS39, HBS1L, STAT5B, GRK3, ZC2HC1C, H2AC8, RPN1, PTPN22, GUCA2B, CDKL5, ARHGDIB, EGFR, ACOT13, LSR, ELMO1, FAM215A, ID4, EIF4G1, CTNNA1, PPWD1, CLDN9, CXXC1,
BTN3A1, DDX28, DAXX, CRCT1, GPR25, JUN, ACSL5, CCZ1, MYL9, YWHAE, OXCT1, COL4A3, CD47, LMX1B, ANK2, CD84, ABHD2, ZNF821, JADE2, CASP10, ATP5MJ, DIDO1, GPATCH3, ITGB5, GMFB,
ATRX, CDH2, ANAPC5, NTRK2, GGA2, ASB1, BAD, PSME2, PRUNE1, TFDP1, ALDH18A1, ACTL8, NENF, GPR65, GNL3L, ARHGEF40, B9D2, CDC123, DDX4, DYRK1B, AMOT, DEGS1, PPIE, GAPDH, KLHL21,
KRT10, CNIH1, FUBP1, APAF1, HROB, ATP5F1C, CSNK1G1
